Organism: Mus musculus (genes given as human orthologs)
Source: ChEA3 benchmark signatures
Content: genes that go up after a single transcription factor is knocked out, knocked down or overexpressed (GEO study)

Genes (84):
ANGPTL1, GPR34, TRMT61B, SLC26A4, GMFG, CCL22, CST8, TNNC1, ST8SIA4, ITGA2, NDEL1, EXOSC3, ITGBL1, PRKG2, DMKN, PLN, H2BP2, CYSLTR1, CD40, SPATA7, RBM45, CCR6, MRPL55, LY6D, FAM199X,
SDC4, TRIM68, H2BC13, HPGD, ISG15, VEPH1, DCUN1D4, METTL18, TEX26, GRP, TRMT5, PTGIR, FREM1, SLURP1, TNFSF9, TECRL, SNORD47, PTTG1IP, SFXN4, CPED1, CXCL13, TFPI2, WDR5B, MYO1H, ZNG1A,
KBTBD4, MPP4, IL12A, MID2, SRL, CCL17, CLEC5A, NTHL1, DHRS7C, ADM, TLR1, LUM, PGAP2, VNN1, BIRC5, TFF2, SAA3P, H4C3, MYOZ2, GJA5, ADH7, COMMD9, TDG, GAN, PTGER2,
CSRP3, RND3, ITGB8, TIMP1, TCAP, CD8B, ADAMTS20, TAX1BP1, CH25H

Experiment: NFE2L2 KO MOUSE GSE18344 CREEDSID GENE 1258 UP
